Set: quinethazone-4351
Species: Homo sapiens
Database: Harmonizome dataset CMAP Signatures of Differentially Expressed Genes for Small Molecules
Set type: small molecule perturbation
Association: gene-small molecule associations by differential expression of gene following small molecule perturbation
Measurement: gene expression by microarray

Increased expression (98):
- ALDOB (aldolase, fructose-bisphosphate B)
- APC2 (APC regulator of Wnt signaling pathway 2)
- ATXN7L1 (ataxin 7 like 1)
- AVPR1B (arginine vasopressin receptor 1B)
- BTN3A1 (butyrophilin subfamily 3 member A1)
- C3 (complement C3)
- CAPN2 (calpain 2)
- CC2D1A (coiled-coil and C2 domain containing 1A)
- CCKAR (cholecystokinin A receptor)
- CD160 (CD160 molecule)
- CD300C (CD300c molecule)
- CDC25C (cell division cycle 25C)
- CEACAM5 (CEA cell adhesion molecule 5)
- CNTN1 (contactin 1)
- CNTNAP2 (contactin associated protein 2)
- COL6A2 (collagen type VI alpha 2 chain)
- CPB1 (carboxypeptidase B1)
- CROCC (ciliary rootlet coiled-coil, rootletin)
- CTIF (cap binding complex dependent translation initiation factor)
- CTRL (chymotrypsin like)
- DGCR8 (DGCR8 microprocessor complex subunit)
- DPF1 (double PHD fingers 1)
- DSC3 (desmocollin 3)
- EN2 (engrailed homeobox 2)
- ERG (ETS transcription factor ERG)
- ERN2 (endoplasmic reticulum to nucleus signaling 2)
- FCMR (Fc mu receptor)
- FGF16 (fibroblast growth factor 16)
- FRMD1 (FERM domain containing 1)
- FUT6 (fucosyltransferase 6)
- G0S2 (G0/G1 switch 2)
- GHRHR (growth hormone releasing hormone receptor)
- GLP1R (glucagon like peptide 1 receptor)
- GNAT3 (G protein subunit alpha transducin 3)
- GPER1 (G protein-coupled estrogen receptor 1)
- GRM7 (glutamate metabotropic receptor 7)
- H3C12 (H3 clustered histone 12)
- HLA-DQA1 (major histocompatibility complex, class II, DQ alpha 1)
- HNMT (histamine N-methyltransferase)
- HYMAI (hydatidiform mole associated and imprinted)
- IGFBP5 (insulin like growth factor binding protein 5)
- IGL (immunoglobulin lambda locus)
- ITGA2B (integrin subunit alpha 2b)
- ITGB3 (integrin subunit beta 3)
- JAM3 (junctional adhesion molecule 3)
- KHSRP (KH-type splicing regulatory protein)
- KLRD1 (killer cell lectin like receptor D1)
- LINC00260 (long independently transcribed non-coding RNA 260)
- LMO1 (LIM domain only 1)
- MAN1C1 (mannosidase alpha class 1C member 1)
- MARK1 (microtubule affinity regulating kinase 1)
- MARK4 (microtubule affinity regulating kinase 4)
- MBP (myelin basic protein)
- ME1 (malic enzyme 1)
- MKRN3 (makorin ring finger protein 3)
- MLC1 (modulator of VRAC current 1)
- MORC1 (MORC family CW-type zinc finger 1)
- MS4A1 (membrane spanning 4-domains A1)
- MST1 (macrophage stimulating 1)
- MUC3B (mucin 3B, cell surface associated)
- MX1 (MX dynamin like GTPase 1)
- NFATC1 (nuclear factor of activated T cells 1)
- NFATC4 (nuclear factor of activated T cells 4)
- NOD2 (nucleotide binding oligomerization domain containing 2)
- NOS1AP (nitric oxide synthase 1 adaptor protein)
- NPHS1 (NPHS1 adhesion molecule, nephrin)
- NR4A1 (nuclear receptor subfamily 4 group A member 1)
- PDE4C (phosphodiesterase 4C)
- PEG10 (paternally expressed 10)
- PHYHIP (phytanoyl-CoA 2-hydroxylase interacting protein)
- PIK3CD (phosphatidylinositol-4,5-bisphosphate 3-kinase catalytic subunit delta)
- PIP5K1B (phosphatidylinositol-4-phosphate 5-kinase type 1 beta)
- PKD1 (polycystin 1, transient receptor potential channel interacting)
- PLD2 (phospholipase D2)
- PXDC1 (PX domain containing 1)
- RAB6B (RAB6B, member RAS oncogene family)
- REM1 (RRAD and GEM like GTPase 1)
- RMND5A (required for meiotic nuclear division 5 homolog A)
- SEMA4F (ssemaphorin 4F)
- SEZ6L (seizure related 6 homolog like)
- SH2D3A (SH2 domain containing 3A)
- SLC5A2 (solute carrier family 5 member 2)
- SPOCK2 (SPARC (osteonectin), cwcv and kazal like domains proteoglycan 2)
- TAGLN3 (transgelin 3)
- TBX3 (T-box transcription factor 3)
- TBX5 (T-box transcription factor 5)
- TBX6 (T-box transcription factor 6)
- TNFAIP2 (TNF alpha induced protein 2)
- TNFRSF9 (TNF receptor superfamily member 9)
- TP53I11 (tumor protein p53 inducible protein 11)
- TPMT (thiopurine S-methyltransferase)
- TRIM31 (tripartite motif containing 31)
- TRIM36 (tripartite motif containing 36)
- TRIO (trio Rho guanine nucleotide exchange factor)
- TSC2 (TSC complex subunit 2)
- TSC22D2 (TSC22 domain family member 2)
- UCHL1 (ubiquitin C-terminal hydrolase L1)
- UTY (ubiquitously transcribed tetratricopeptide repeat containing, Y-linked)

Decreased expression (98):
- VGF (VGF nerve growth factor inducible)
- MAP3K1 (mitogen-activated protein kinase kinase kinase 1)
- HOXB2 (homeobox B2)
- ABL2 (ABL proto-oncogene 2, non-receptor tyrosine kinase)
- DBF4B (DBF4B-CDC7 kinase regulatory subunit)
- EPHX2 (epoxide hydrolase 2)
- BIRC7 (baculoviral IAP repeat containing 7)
- CBX2 (chromobox 2)
- DAPP1 (dual adaptor of phosphotyrosine and 3-phosphoinositides 1)
- DNASE1L2 (deoxyribonuclease 1 like 2)
- PAK6 (p21 (RAC1) activated kinase 6)
- CWF19L1 (CWF19 like cell cycle control factor 1)
- ZNF37BP (zinc finger protein 37B, pseudogene)
- OSMR (oncostatin M receptor)
- ARRB1 (arrestin beta 1)
- S100A7 (S100 calcium binding protein A7)
- RHOBTB2 (Rho related BTB domain containing 2)
- USP27X (ubiquitin specific peptidase 27 X-linked)
- CRYBB2P1 (crystallin beta B2 pseudogene 1)
- ZNF304 (zinc finger protein 304)
- ELSPBP1 (epididymal sperm binding protein 1)
- PRF1 (perforin 1)
- PARP3 (poly(ADP-ribose) polymerase family member 3)
- SLC25A23 (solute carrier family 25 member 23)
- CGA (glycoprotein hormones, alpha polypeptide)
- NACA2 (nascent polypeptide associated complex subunit alpha 2)
- ZNF34 (zinc finger protein 34)
- ZNF41 (zinc finger protein 41)
- IKBKE (inhibitor of nuclear factor kappa B kinase subunit epsilon)
- RIBC2 (RIB43A domain with coiled-coils 2)
- SMARCD3 (SWI/SNF related BAF chromatin remodeling complex subunit D3)
- C11orf21 (chromosome 11 open reading frame 21)
- ZNF134 (zinc finger protein 134)
- CATSPERZ (catsper channel auxiliary subunit zeta)
- FGF23 (fibroblast growth factor 23)
- EGFL7 (EGF like domain multiple 7)
- PRKAA2 (protein kinase AMP-activated catalytic subunit alpha 2)
- DEPDC5 (DEP domain containing 5, GATOR1 subcomplex subunit)
- MYO1F (myosin IF)
- RAB30 (RAB30, member RAS oncogene family)
- PITX2 (paired like homeodomain 2)
- CCDC25 (coiled-coil domain containing 25)
- MAGEF1 (MAGE family member F1)
- HCN4 (hyperpolarization activated cyclic nucleotide gated potassium channel 4)
- SCGB2A2 (secretoglobin family 2A member 2)
- CLCN6 (Cl-/H+ antiporter 6)
- PTCD2 (pentatricopeptide repeat domain 2)
- FLJ22184
- JHY (junctional cadherin complex regulator)
- LINS1 (lines homolog 1)
- SIGLEC15 (sialic acid binding Ig like lectin 15)
- STX1A (syntaxin 1A)
- TBX19 (T-box transcription factor 19)
- CA4 (carbonic anhydrase 4)
- LOC157562
- ZNF532 (zinc finger protein 532)
- ELP6 (elongator acetyltransferase complex subunit 6)
- GFPT2 (glutamine--fructose-6-phosphate transaminase 2)
- TM4SF5 (transmembrane 4 L six family member 5)
- ZNF480 (zinc finger protein 480)
- GLB1L (galactosidase beta 1 like)
- FAAH (fatty acid amide hydrolase)
- MGC12488
- KIT (KIT proto-oncogene, receptor tyrosine kinase)
- CCZ1B (CCZ1B vacuolar protein trafficking and biogenesis associated)
- IGSF6 (immunoglobulin superfamily member 6)
- TDRD1 (tudor domain containing 1)
- TPSG1 (tryptase gamma 1)
- IFI27 (interferon alpha inducible protein 27)
- THBS3 (thrombospondin 3)
- PLAC1 (placenta associated 1)
- VEZT (vezatin, adherens junctions transmembrane protein)
- PPT2 (palmitoyl-protein thioesterase 2)
- CRLF1 (cytokine receptor like factor 1)
- TMEM53 (transmembrane protein 53)
- MALL (mal, T cell differentiation protein like)
- HIVEP3 (HIVEP zinc finger 3)
- TH (tyrosine hydroxylase)
- POLH (DNA polymerase eta)
- LONRF3 (LON peptidase N-terminal domain and ring finger 3)
- DPY19L1P1 (DPY19L1 pseudogene 1)
- ODAD2 (outer dynein arm docking complex subunit 2)
- SLPI (secretory leukocyte peptidase inhibitor)
- ZNF204P (zinc finger protein 204, pseudogene)
- SEC14L2 (SEC14 like lipid binding 2)
- MXD3 (MAX dimerization protein 3)
- CRIP1 (cysteine rich protein 1)
- ZNF205 (zinc finger protein 205)
- MDM4 (MDM4 regulator of p53)
- GNA14 (G protein subunit alpha 14)
- GUCY1B2 (guanylate cyclase 1 soluble subunit beta 2 (pseudogene))
- ABCA7 (ATP binding cassette subfamily A member 7)
- LTBP2 (latent transforming growth factor beta binding protein 2)
- CBL (Cbl proto-oncogene)
- KRT83 (keratin 83)
- PDE12 (phosphodiesterase 12)
- CHML (CHM like Rab escort protein)
- EPPK1 (epiplakin 1)
